# Hnrnpk TT2 embryonic stem cells siRNA GSE84386

Organism: Mus musculus
Source: Enrichr library RNA-Seq Disease Gene and Drug Signatures from GEO
Set type: genes differentially expressed between conditions of a GEO RNA-seq study
Resource: http://www.ncbi.nlm.nih.gov/geo/

Up-regulated or higher (498):
2210409E12Rik, Zfp998, Selenoh, Resf1, Aard, Aars1, Abcc5, Abhd4, Acad11, Adgre5, Aebp2, Aen, Ahnak, Akr1a1, Aldh4a1, Amotl2, Ankrd45, Apex1, Apoe, Aqp3, Arcn1, Arfgef2, Arih2, Arl14epl, Arl6ip1,
Arl8b, Asah1, Ash2l, Asns, Ass1, Atad2, Atf4, Atg13, Atg14, Atg2a, Atn1, Atp1b1, Atp2a2, Atp5f1b, Atp5mc1, Atp5pb, Atp6ap1, Atp6ap2, Atp6v0c, Atp6v0d1, Atp6v1a, Atp6v1b2, Atp6v1c1, Atp6v1d, Atxn2l,
AU018091, AW822252, Azin1, B4galt6, Bax, Bex3, Brd2, Brwd1, Btbd19, Btg2, Bub3, Bzw1, CAAA01093181, Calcoco2, Calm2, Calr, Cand1, Canx, Capzb, Carnmt1, Cat, Ccar1, Ccdc43, Ccn1, Ccn2,
Ccnf, Ccng1, Cd164, Cd63, Cd81, Cd9, Cdc20, Cdc5l, Cdkn1a, Cenpf, Cfl1, Chchd10, Chmp2a, Chpt1, Cited2, Ckap2, Ckb, Cks1b, Clk1, Clta, Cltc, Cndp2, Cnn3, Coil, Col4a1,
Cops7a, Cox4i1, Cox5a, Cox5b, Cox7b, Cpt1a, Csnk1a1, Csnk2b, Ctnnb1, Ctsa, Ctsb, Ctsd, Ctsl, Cul4b, Cul7, Phaf1, Dcaf12l1, Ddias, Ddit3, Ddx39a, Ddx39b, Ddx5, Dhx16, Dhx37, Dnaja1,
Dnmt3l, Dppa2, Dppa5a, Dstn, Dvl2, Dynll1, Dyrk3, Eda2r, Eed, Eef1a1, Eef1g, Eif1, Eif2s2, Eif4a1, Eif4a2, Eif4g2, Eif5b, Eloc, Enc1, Eng, Erf, F11r, Fabp3, Washc2, Fancm,
Fat1, Fbxo15, Flcn, Flnc, Foxo3, Fth1, Ftl1, Gabarap, Gabarapl2, Get3, Ghitm, Glmp, Glrx3, Glud1, Sap18b, Gm10177, Gm10443, Uba52rt, Gm15427, Gm15500, Gm15772, Rpl35rt, Mtrnr2l7, Gm21092, Gm28439,
Gm42927, Gm4332, Eif1ad7, Rps7-ps3, Gm7536, Gm9794, Gm9843, Gna13, Gnas, Gnpda1, Gpc4, Gprc5a, Gpx1, Gpx4, Grn, Gsto1, Gtf2f1, Gtf2h1, Gtse1, Hat1, Hexa, Hgs, Hjurp, Hmgb2, Hmgn1,
Hmox1, Hnrnpa2b1, Hnrnpa3, Hsbp1, Hsp90aa1, Hspa5, Hspb1, Hspe1, Hspg2, Hsph1, Htra1, Hyou1, Id3, Ifrd1, Ift46, Igfbp2, Inpp5d, Irf2bpl, Jade1, Jam2, Jup, Kansl1, Kcmf1, Kdm3a, Kif18b,
Kif20a, Kpna2, Krt42, Lama5, Lamp1, Lamp2, Lamtor1, Laptm5, Lars2, Lasp1, Llgl2, Lrp2, Lrpap1, Luc7l3, Map1lc3b, Mapt, Mat2a, Mat2b, Matr3, Mcl1, Mcm3ap, Mdh2, Mdm2, Mesd, Mfge8,
Mfsd1, Midn, Mllt6, Mme, Morf4l1, Mreg, Mrps18b, mt-Atp6, mt-Atp8, mt-Co2, mt-Co3, mt-Cytb, mt-Nd1, mt-Nd2, mt-Nd3, mt-Nd4, mt-Nd4l, mt-Nd5, mt-Nd6, Mt1, Mt2, Mtpn, Mybl2, Mylpf, Myl6,
Nabp1, Nanog, Nap1l1, Natd1, Ncoa3, Ncoa4, Nid1, Nme2, Noct, Nodal, Nop56, Nop58, Npc2, Npm1, Nub1, Nucks1, Nup62cl, P4hb, Pabpc1, Parvb, Pdcd6ip, Pdgfa, Pdha1, Pdhb, Pdia3,
Pdpn, Pecam1, Perp, Phf3, Phlda1, Phlda3, Gpi1, Pld3, Plekhf2, Plk2, Pltp, Plxnb2, Pmm1, Polr2a, Ppp1r10, Prdx6, Pros1, Prpsap1, Prr14, Psap, Psmc5, Ptgr1, Ptp4a1, Ptpn14, Ptpn23,
Qki, Rab7, Rack1, Rad21, Rbm25, Rbm38, Rbm39, Rbpj, Renbp, Rnasek, Rnf111, Rnf167, Rnf181, Rnf185, Rpl10a, Rpl13, Rpl13a, Rpl14, Rpl15, Rpl15-ps3, Rpl19, Rpl22, Rpl23, Rpl23a, Rpl24,
Rpl26, Rpl28-ps1, Rpl29, Rpl30, Rpl31-ps8, Rpl32, Rpl34, Rpl37, Rpl37a, Rpl37rt, Rpl38, Rpl39, Rpl4, Rpl6, Rpl7, Rpl8, Rplp0, Rplp1, Rplp2, Rps10, Rps11, Rps12-ps3, Rps15a, Rps17, Rps19,
Rps2, Rps2-ps10, Rps20, Rps23-ps1, Rps24, Rps25, Rps26, Rps26-ps1, Rps27, Rps27a, Rps27l, Rps29, Rps3, Rps3a1, Rps3a2, Rps3a3, Rps4x, Rps7, Rps8, Rpsa, Rpsa-ps10, Rragc, Rsrp1, S100a11, Scamp3,
Scpep1, Sdc4, Sde2, Selenot, Selenow, Serinc3, Serpine2, Sesn2, Setd1b, Sf1, Sf3a2, Sf3b1, Sf3b4, Sfn, Sgpl1, Shc1, Sirt1, Slc19a2, Slc25a20, Slc25a3, Slc25a4, Slc2a3, Slc39a4, Slc44a1, Slc6a8,
Smarca5, Smcr8, Smg5, Smg7, Snrpb, Snx17, Snx3, Sparc, Spns1, Sqstm1, Srsf2, Srsf5, Stmn1, Stt3a, Suz12, Taf7, Tax1bp1, Tbc1d13, Tbx3, Tceal9, Tex19.1, Tfcp2l1, Thrap3, Ticrr, Tlk2,
Tmem39a, Tmem41b, Tmem72, Tmppe, Tmtc3, Tnrc18, Top3b, Tor1aip2, Trp53, Tpp1, Tpt1, Tpt1-ps3, Trp53inp1, Tsc22d1, Tsr1, Txn1, Txnl4a, U2af2, Uba52, Ubald2, Ubap2l, Ubb, Ube2d3, Ubfd1, Ubxn1,
Ulk1, Uqcrb, Vcp, Vps11, Vps35, Wac, Wbp2, Wdr35, Wdr77, Wnk1, Wsb1, Ybx1, Ywhag, Zbtb44, Zfhx2, Zfp365, Zfp36l1, Zfp961, Zmiz1, Zscan4c, Zscan4f, Zwint, Zzz3

Down-regulated or lower (498):
Abcf1, Acaca, Acly, Aco2, Actb, Actg1, Actn1, Actn4, Actr1b, Adgrl1, Adsl, Afdn, Agrn, Ahctf1, Ahdc1, Akap12, Akr1b1, Aldh18a1, Aldh9a1, Aldoa, Alg13, Alpl, Amd1, Anapc1, Anapc5,
Ankrd10, Ankrd11, Ankrd17, Anxa11, Ap2a1, Ap2b1, Aplp2, Arhgdia, Arid1a, Asxl1, Atic, Atp1a1, Atp1a3, Atp5f1a, Atxn10, Bag6, Bahcc1, Baz2a, Bcat2, Bms1, Bop1, Bptf, Brca1, Brca2, Bub1b,
Bzw2, Cacybp, Cad, Caprin1, Carm1, Cbx7, Ccnb2, Ccne1, Cct2, Cct3, Cct4, Cct5, Cct7, Cdc42bpb, Cdca7, Cdh1, Cdk2ap1, Cdk5rap3, Cecr2, Celf1, Chd4, Chd7, Ckap5, Cnot1, Cnot3,
Coro1c, Cripto, Cse1l, Ctbp2, Cyb5b, Nopchap1, Dcaf1, Dcakd, Ddb1, Ddx1, Ddx17, Ddx21, Dek, Dhcr24, Dhcr7, Dhx9, Diaph1, Dicer1, Dnajc8, Dnmt1, Dnmt3a, Dnmt3b, Dock6, Dync1h1, E2f4,
E2f8, Eef2, Eftud2, Ehmt2, Eif3b, Eif3c, Eif3d, Eif4a3, Eif4b, Eif4e2, Eif4ebp2, Eif4g1, Eif5a, Elp1, Enah, Eno1, Eno1b, Ep400, Epcam, Eprs1, Erdr1x, Erh, Espl1, Etv5, Ezr,
Fam169a, Farsb, Fasn, Fblim1, Fgd1, Fkbp4, Fkbp5, Fkbp8, Flna, Fh1, Flot2, Fn1, Foxk2, Fscn1, Fubp1, Fzd5, G3bp2, Gab1, Galk1, Gapdh, Gars1, Gart, Gatad2a, Gcn1, Gemin4,
Gemin5, Git1, Gldc, Glg1, Glyr1, Gm10123, Gm13394, Gm15459, GM15662, Ahcyl, Gm5641, Gm7336, Gnb1, Gnl3l, Gnpat, Got2, Gps1, Gsk3a, Gspt1, Gtf2i, H1f0, H1f10, H2ax, H2az1, H3f3a,
Hcfc1, Hdac1, Hdgf, Hdlbp, Heatr1, Hells, Helz, Hint1, Hk2, Hmga1, Hmga1b, Hmgcr, Hnrnpa1, Hnrnpab, Hnrnpd, Hnrnpf, Hnrnpk, Hnrnpl, Hsd17b14, Hsp90ab1, Hspa4, Hspa8, Huwe1, Iars1, Iars2,
Ide, Ifitm1, Ifitm2, Ifitm3, Igf2bp1, Ina, Ints1, Ipo5, Ipo7, Ipo9, Isyna1, Itpk1, Itpr3, Ivns1abp, Jmjd1c, Kars1, Kdm1a, Kdm5b, Kpna3, Kpnb1, L1td1, Lamc1, Larp1, Lars1, Lbr,
Ldha, Ldlr, Lifr, Lig1, Lima1, Llgl1, Lmnb1, Lrrc59, Manba, Map1b, Map4k4, Mapk6, Marcksl1, Mcm2, Mcm3, Mcm6, Mdc1, Mdk, Mdn1, Mif, Mki67, Mkrn1, Mlf2, Mov10, Mrpl38,
Msh2, mt-Co1, Mta1, Mthfd1l, Mtor, Mybbp1a, Mycn, Myh10, Myh9, Myo10, Myo9b, Myrf, Naa25, Nacc1, Nasp, Nav1, Nav2, Ncapd2, Ncor2, Nedd4, Nefh, Nf2, Nipsnap1, Nisch, Noc2l,
Nol9, Nolc1, Nono, Npepps, Nsd1, Nsun2, Nt5dc2, Nucleolin, Nudc, Nudcd3, Nup133, Nup188, Nup205, Nup210, Nup85, Nup93, Nup98, Oaz1, Obsl1, Odc1, Odf2, Ogdh, Pa2g4, Pabpc4, Paics,
Park7, Parp1, Pcbp2, Pcbp4, Pdk1, Pds5a, Peg10, Peg3, Pelp1, Pfas, Pfkl, Pfn1, Pgam1, Pgk1, Phb1, Phb2, Phc1, Phgdh, Pkm, Plcb3, Plec, Plk1, Pml, Pold2, Pole,
Polr1b, Pom121, Pou5f1, Ppia, Ppip5k2, Ppm1g, Ppp2r1b, Pprc1, Prdx2, Prmt7, Prpf8, Prps1, Prrc2a, Prrc2b, Prrc2c, Psat1, Psmd1, Psmd3, Psme3, Psme4, Ptma, Ptov1, Ptprf, Rad23a, Rad50,
Ran, Raver1, Rcc2, Rest, Rnf145, Rnf187, Rnf44, Rnps1, Rpa1, Rpap1, Rpl10-ps3, Rpl3, Rpl3-ps1, Rpl36, Rpl41, Rpl7a, Rps16, Rps4l, Rps5, Rps6, Rptor, Rrbp1, Rrm1, Rrp1, Rrp1b,
Sae1, Sall1, Samd4b, Sars1, Scaf1, Scd1, Scd2, Set, Setx, Sf3a1, Sf3b2, Sf3b3, Sfpq, Sgk1, Shmt1, Shmt2, Sin3a, Sinhcaf, Slc25a5, Slc38a2, Slc3a2, Slc6a6, Slc7a3, Slc7a5, Smarca4,
Smarcd1, Snrnp200, Snrnp70, Snrpa, Snrpn, Socs3, Sox12, Sox2, Sptbn1, Srcap, Srebf2, Srpk1, Srrm1, Srrm2, Ssrp1, Stip1, Stt3b, Sulf2, Supt16, Tbcd, Tbl3, Tcf20, Tcf3, Tcf7, Tcof1,
Tcp1, Tdh, Tecr, Tet1, Tfdp1, Thop1, Tjp1, Tk1, Tkt, Tmem131, Tmem183a, Tnpo1, Tnpo3, Tns3, Top2a, Topbp1, Tpi1, Tpr, Trap1, Trim28, Trim37, Trim71, Trip12, Trrap, Tsc2,
Ttll4, Tuba1a, Tuba1b, Tuba1c, Tuba4a, Tubb5, Tubb2b, Txnip, U2af1, Uba1, Ubap2, Ube2o, Ube2v1, Ubqln1, Ubr4, Ubr5, Uck2, Ucp2, Uhrf1, Upp1, Urb2, Uri1, Usp22, Usp28, Usp5,
Usp7, Utf1, Utrn, Vars1, Vps25, Wbp11, Wdr75, Xpo1, Xpo4, Xpo6, Xpot, Yars1, Ybx3, Ywhae, Ywhaq, Ywhaz, Zc3h18, Zfp207, Zfp42, Zfp609, Zfp710, Zmiz2, Zfp106

Study: GSE84386
